CPC009 PC3 24H-thiothixene-10.0
Homo sapiens, Enrichr library LINCS L1000 Chem Pert

Set type: genes differentially expressed after treatment with a drug or compound
Resource: https://clue.io/

Up-regulated or higher (38):
- NOTCH1 (notch receptor 1)
- ABL1 (ABL proto-oncogene 1, non-receptor tyrosine kinase)
- ZNHIT1 (zinc finger HIT-type containing 1)
- CDHR1 (cadherin related family member 1)
- CFAP45 (cilia and flagella associated protein 45)
- GNB5 (G protein subunit beta 5)
- ZPBP (zona pellucida binding protein)
- CD40 (CD40 molecule)
- NAXD (NAD(P)HX dehydratase)
- DNAJC9 (DnaJ heat shock protein family (Hsp40) member C9)
- CBFA2T2 (CBFA2/RUNX1 partner transcriptional co-repressor 2)
- ZNF84 (zinc finger protein 84)
- CHRDL1 (chordin like 1)
- ZNF93 (zinc finger protein 93)
- L1CAM (L1 cell adhesion molecule)
- SIGLEC8 (sialic acid binding Ig like lectin 8)
- DLGAP4 (DLG associated protein 4)
- ZNF839 (zinc finger protein 839)
- ZYX (zyxin)
- ZNRF4 (zinc and ring finger 4)
- ZRSR2 (zinc finger CCCH-type, RNA binding motif and serine/arginine rich 2)
- CASKIN2 (CASK interacting protein 2)
- CEP104 (centrosomal protein 104)
- DSG2 (desmoglein 2)
- SPICE1 (spindle and centriole associated protein 1)
- CACYBP (calcyclin binding protein)
- CCDC144A (coiled-coil domain containing 144A)
- ZZEF1 (zinc finger ZZ-type and EF-hand domain containing 1)
- SNHG20 (small nucleolar RNA host gene 20)
- DUSP7 (dual specificity phosphatase 7)
- ZSCAN16 (zinc finger and SCAN domain containing 16)
- EP400 (E1A binding protein p400)
- GNG5 (G protein subunit gamma 5)
- ZSCAN12 (zinc finger and SCAN domain containing 12)
- AAGAB (alpha and gamma adaptin binding protein)
- BATF (basic leucine zipper ATF-like transcription factor)
- POLR1HASP (POLR1H antisense, pseudogene)
- ZP2 (zona pellucida glycoprotein 2)

Down-regulated or lower (5):
BDH2, COL11A2, ACTL7A, NOP14-AS1, ATP5MJ
